Down-regulated Genes In HD Vs Control Fibroblast-Derived Neurons GSE84013
Mus musculus, Enrichr library HDSigDB Mouse 2021

Study: GSE84013
Set type: gene signatures collected for Huntington's disease research
Resource: https://www.hdinhd.org/

Genes (235):
Fzd10, Ifitm1, Colec11, Hoxb3, Apoc1, Gjd4, Bhlhe40, Tfb2m, Ifi27l2b, Tnfsf9, Sstr2, Skap1, Stx11, Isg20, Gcm1, Spacdr, Tekt1, Sox2, Igfals, Hoxc13, Lipg, Serpine1, Cux2, Gdf15, Mcm10,
Rfx8, Ifitm10, Majin, Efna1, Tfpi2, Kcnj14, Irs4, Clcn6, Gsc, Cenpa, Rarres1, Osbpl10, Adra2c, Hoxc8, Acvr1c, Lxn, Tmem269, Sim2, Siglecl2, Tdrd9, Pld6, Ankrd2, Trim47, Il17c, Hey2,
Hoxd1, Cxcr2, Cfhr1, Ntrk2, Tnfrsf10b, Cyp26c1, Zbtb7c, Slc2a9, Rnf183, Acat2, Pde9a, Csf3, Nmb, Hsd17b3, Srebf1, Zscan10, Zp3, Dkk4, Hoxb5, Nkx2-6, Trpc6, Oscar, Slc6a13, Hoxb9, Msra,
Tfrc, Foxs1, Crlf1, Efhd1, Gjc2, Tnxb, Clcn2, Aqp3, Ppp1r36, Ctcfl, Acan, Grhl3, Tmigd3, Myof, Itih5, Nsun7, Hgd, Tmem87a, Nfatc2, Hoxb2, Ace2, Hoxc4, Cass4, Unc119b, Serpinf2,
Marco, Cela2a, Sbsn, Gpr152, Hpd, Abcc2, Fads1, Lsmem1, Clec14a, Tgm1, Krt19, Hoxc6, Icam2, Ppp1r14a, Myl9, Ctrb1, Ly6g6f, Dnali1, Dpt, Susd5, Mfng, Foxd2, Ldlr, Arhgef16, Orc1,
Col8a2, Aurkc, Myocd, Clcn1, Hoxc10, Lpar5, Syce2, G0s2, Adra2a, Ushbp1, Lbx2, Hoxc9, Lgi3, Hoxc11, Aen, Hoxb7, Mvd, Sp9, Fdps, Pitx3, Rarres2, Prokr2, Txnip, Nptx2, Gal3st1,
Syce3, Acot12, Cavin3, Clec3b, Tpte, Ucn2, Pdk4, Isl2, Chrna6, Pax3, Card10, Sfrp4, Dysf, Ccl25, Slco1c1, Mfsd2a, Slc6a12, Igfbp7, Srl, Cnn1, Dnah12, Tmt1b, Depp1, Hand1, Emid1,
Txndc5, Btla, Top2a, Tmem81, Insig1, Naaladl1, Misp, Adgrf5, Aoc3, Hoxb6, Gzmm, Npc1l1, Osm, Cacna1h, Icam1, Drc11l, Hoxb4, Gpr132, Plac8l1, Alx4, Cd200r3, Ifitm2, Oprl1, Slc37a1, Pyy,
Kcng3, Gdnf, Smim24, Cxcr1, Dusp2, Gpr157, Surf1, Heatr4, Fads2, Pgf, Dhcr7, Adgrg2, Galnt17, Foxa3, Fabp3, Ldhc, Tinagl1, Tnnc2, Syndig1l, Nr1h3, P3h2, C7, Hoxb8, Heyl, Mir1224,
Relb, Tcap, Hmmr, Tec, Atf3, Ulbp1, Tmem37, Ccdc27, C4b, Bambi
